Gene set: CPC006 SW620 6H-bjm-ctd2-9-10.0
Species: Homo sapiens
Database: Enrichr library LINCS L1000 Chem Pert
Set type: genes differentially expressed after treatment with a drug or compound
Resource: https://clue.io/

Up-regulated or higher (161):
AASS, ABCF2, ACO2, ACSBG1, ACTG1, ADAM11, ADAMTS8, ADAR, ADH5, ADIPOR1, ADRA2B, AGAP2, AK1, AKAP8L, ANGPT2, ANXA2P1, ANXA2P2, AP2S1, AQP1, ARHGEF18, ARID1A, ARID4B, ARID5B, ASAP3, ASPN,
ASRGL1, ATP2B1, ATP2B3, ATP2B4, AUP1, BAP1, BCLAF1, BICD2, BTBD3, C11orf71, C5, CASP1, CASP10, CCDC59, CCDC81, CCDC91, CCKAR, CCL25, CCNB1, CCR9, CD244, CD33, CD8B, CDC40, CDC45,
CDH3, CEP76, CEP83, CHAF1A, CHD8, CIB2, CMAS, CNOT8, COPZ2, COQ8A, COX16, CPS1, CRCP, CREB3L1, CST8, CTF1, CUL4B, CYLD, CYP2R1, CYTH1, DDX31, DICER1, DNAH9, DNAI2, DPYSL4,
DSG2, EDEM3, EMC7, ENTREP3, EPOR, FAM149B1, FBXL12, FOXC2, FOXRED2, FRY, FSCN1, GABRA3, GALNS, GPR107, GPR22, GRIK1, GYPA, GYS1, GZMA, HCFC2, HEMK1, HIC2, HIGD2A, HLA-C, HNF4G,
HTR3A, ICOS, IL22RA1, IL27RA, INHBE, IPO9, ITGA4, ITGB3BP, ITPR1, IVNS1ABP, JPT2, KIF5C, LAP3, LGALS3BP, LHCGR, LRPAP1, LSM14A, MAIP1, MAP2K2, MARS1, MEIS3P1, MNAT1, MSX1, MTMR7, MVB12B,
NBR1, NCR3, NPRL2, PHKB, PKP3, POP4, PPCDC, PPP6C, PUDP, RAC2, RAD9A, REEP5, REG1CP, RNH1, RNMT, SH3BP5, SLC25A13, SLC27A3, SLC35A1, SMC1A, SPACA9, SYK, TAF4, TCERG1, TLCD3A,
TM4SF1, TRIM13, UBE2C, UBQLN2, UTP14A, VAPB, XK, ZWILCH, ZWINT, ZXDB, ZXDC

Down-regulated or lower (72):
GM2A, STAT5B, AGFG2, PSMD10, ADCY2, CIB2, NUP133, IGF2R, AMBN, CASP3, NENF, ACTL6B, ALDH6A1, KIF14, NRIP1, COPB2, IL16, TJP1, RENBP, FLJ11292, CHERP, PKLR, RALGDS, CLIC3, GATA3,
IER3IP1, CD320, TIMM17B, SHLD2, HAP1, ERBIN, DAXX, EFHD1, HMGN5, RPL39L, EED, GABPB1, NALF2, GUCY1A2, CADM4, NOTCH2NLA, NUP160, RALBP1, PNLIPRP2, DNPH1, RUVBL1, ADRA1A, PPWD1, SPAG7, CYP1A1,
FAM234B, LMX1B, EGFR, BASP1, BAZ2A, EIF3M, PFKL, CRB1, CLTA, GPAA1, PSMG1, BPIFA1, EIF3A, DNAJB1, CIZ1, OXCT1, GINS1, LILRB3, MYL9, BBLN, SGF29, MCOLN1
